SA-1919875
Homo sapiens, Enrichr library LINCS L1000 Chem Pert Consensus Sigs

Set type: genes differentially expressed after treatment with a drug or compound
Resource: https://maayanlab.cloud/sigcom-lincs/#/Download

Up-regulated or higher (244):
ABCC3, ABITRAM, ABL1, ACP2, ACTA1, ACTN2, ADAMDEC1, AHSP, ALDH1A1, ALDH3A1, APOC1, APOC2, ARMCX2, ASPH, ATP2B1, ATP6V0E2, ATXN10, AVPI1, BECN1, BIK, C1S, C3, CA11, CACNA1A, CAP2,
CASP10, CCDC106, CCL20, CCNB2, CD74, CD9, CDC20, CDCP1, CFB, CHI3L1, CHMP4A, CHN2, CKAP4, CKB, CLCN3, CLDN1, CLGN, COG2, COL2A1, COL4A5, COQ8A, CP, CPM, CRIP1, CSGALNACT1,
CST3, CTSB, CXCL10, CXCL11, CXCL9, DDIT4, DEGS1, DEK, DES, DHX32, DLK1, DNAJC12, DXO, ELP1, EML3, EMP3, EREG, FAM8A1, FCER1A, FCGBP, FKBP11, FKBP1B, FLOT1, FOSL2, FTH1,
FUT9, GALNT1, GAS1, GCLC, GLUL, GPER1, GPRC5B, GPX1, GPX3, GRB7, GREM1, GRIA2, GSAP, GSDME, GTF2IRD1, GZMA, HBD, HLA-DMB, HMGN4, HNMT, HOXB2, IGFBP1, IKBKE, IL32, INSIG2,
IRS2, ISCA1, ITPA, KDELR3, KLHDC3, KLHL2, KRT16, KRT6A, KRT6B, KRT81, LCN2, LDOC1, LGALS2, LGALS8, LMO3, LMO4, LOX, LRBA, LRIG1, LTF, LYPD1, LYZ, MAP2K5, MB, MCUB,
ME3, METRN, MICALL1, MKKS, MLLT11, MMD, MOCOS, MT1F, MT1G, MT1M, MT1X, MUC16, MYH2, NDFIP1, NNMT, NNT, NPY, NUCB2, NUPR1, OSBPL10, PAPSS1, PBX1, PBXIP1, PCGF2, PCSK1,
PDE4B, PDE4D, PDK4, PDZK1IP1, PENK, PFKM, PI3, PIN1, PKP1, PNMA2, POSTN, PPP1R1A, PPP1R3C, PRUNE1, PRUNE2, PTP4A1, PYCARD, PYCR1, RAB13, RAD23B, RARRES1, RASGRP1, REG1A, REG3A, RELB,
RGS2, RNF167, RRS1, RTN1, S100A7, S100A8, SCAND1, SCG2, SCRG1, SEC23B, SELENBP1, SELENOP, SERPINA3, SERPINB1, SERPINB3, SERPINB4, SERPINI1, SH3BGRL, SHTN1, SLC11A2, SLC16A1, SLC1A3, SLC24A3, SLC38A1, SLC38A6,
SLC39A14, SLC4A4, SMOX, SNCA, SOCS1, SOCS2, SOD2, SOX9, SPRR1A, SPRR1B, SST, ST6GALNAC5, SV2A, TCEAL9, TDP2, TES, TGFBI, TINF2, TMEM14B, TMEM158, TMEM45A, TNFAIP6, TNFSF10, TNNC2, TNNT1,
TPCN1, TPD52L1, TPSAB1, TPSB2, TRAM1, TRAPPC3, TSC22D1, TSKU, TSPAN4, TXNDC9, TXNIP, UCHL1, UNC50, UROD, VEGFA, VTCN1, WTAP, YME1L1, ZC3H12A

Down-regulated or lower (246):
ABCA8 ACKR3 ACLY ACOT7 ACTA2 ADA2 ADAM19 ADGRF5 ADGRL2 ADIRF ADM ADO AGR2 ALDH1A2 ALDOA ALDOC ALPL ANGPT1 ANKRD11 ANO1 ARHGAP25 ASAP1 ASPA ATAD2 ATG3
AURKB BACE2 BGN BUB1 C7 CADM1 CALCA CCN1 CCNF CD200 CD93 CDC42EP3 CDH5 CEACAM5 CEACAM6 CHEK1 CLTB CNOT4 COL15A1 COL21A1 COLEC11 CPOX CSRP2 CTSZ CX3CR1
CXCL12 CYB5R2 CYP4B1 DACT1 DBI DCLRE1C DHCR24 DHCR7 DHRS2 DMD DNAJB1 DOCK10 DPY19L1 EDNRA EDNRB EGR1 EGR2 EHD3 EMCN EMP2 ENG ENPP2 EPB41L3 EPHA3 ERAP2
EXO1 FABP5 FAS FASN FBLN5 FDFT1 FDPS FLRT3 FMO2 GINS2 GINS3 GNAI1 GPI GPNMB HEPH HERC5 HGF HIP1 HMGB3 HPGD HS3ST1 HSPA1A HSPA6 IFI16 IFI27
IFI44L IFIT1 IGF1 IGFBP4 IKZF1 IL13RA2 IL33R INSIG1 INSR ISG15 ITSN1 JPT1 KCTD12 KDR KLHL21 KRT19 LAMA3 LAMP5 LCP1 LDB2 LHFPL6 LIPG LPCAT1 LPIN1 LRRC32
LRRFIP1 LSM5 MAGEA1 MAGEA12 MAGEA3 MAGEA6 MAPRE2 MATN2 MCM10 MECOM MFAP2 MFAP4 MGLL MID1IP1 MKNK2 MSH6 MTUS1 MX1 MYBL2 MYH11 MYLK MYO1B NCALD NCAPD3 NDNF
NDRG1 NEFH NFASC NFATC3 NFIB NID1 NOTCH1 NOTCH3 NR2F2 NRN1 NRP1 NTAN1 OGN OLFML1 OLFML3 OPN3 PABPC4 PEBP1 PFDN4 PFKFB3 PFKP PLPP1 PLS3 PODXL PPP1R16B
PROSER1 PRPS2 PRR5L PTCH1 PTGER4 PTHLH PTPN1 PVALB PWP1 RAB11FIP1 RAD51C RASA4 RBMS1 RET RFTN1 RGS5 RNF4 RPS6KA2 RRAGD RSRP1 S100A11 SCAF4 SELL SERPINA1 SETBP1
SFTPA2 SFTPB SFTPC SLC20A1 SLC2A6 SLCO3A1 SLIRP SLIT2 SMC1A SNX7 SORL1 SOX4 SPARC SPINK1 SQLE SRPX SSH1 ST3GAL5 STAR STK10 TACSTD2 TBX2 TCF21 TENT5A TFF1
TFF3 THBS2 TIAM1 TJP2 TNFRSF1B TNPO3 TOMM34 TSC22D2 TSLIG3A TSPAN5 TTPAL TXN UGT2B4 VCL WASF2 XPNPEP1 YWHAB ZC3HAV1 ZEB2 ZNF586 ZYX
